Organism: Homo sapiens
Source: Harmonizome dataset Tahoe Therapeutics Tahoe 100M Perturbation Atlas
Set type: drug perturbation
Association: gene-drug perturbation associations by differential expression of gene following drug perturbation
Measurement: gene expression by RNA-seq

Increased expression (100):
COL6A3, PLOD2, TIMP3, TGFBI, VIM, KYNU, FLNA, B2M, COL5A1, FN1, HLA-B, MYLK, PLEC, MYH9, HDAC9, AHNAK, DST, P4HA2, IGFBP5, LAMC1, PPP1R15A, ZBTB20, EDIL3, NLGN1, SPTBN1,
PRSS23, C1S, GBE1, FSTL1, COL3A1, PDIA4, NAV1, SAMD4A, IGFBP3, TNS3, ZC3HAV1, NFE2L1, C3, MKI67, CTSB, LDHA, HLA-A, PTPRD, NEDD4, ATXN1, CALR, AHR, FBN1, ENO1, LOXL2,
APP, CUX1, PDE4D, APLP2, ITGB3BP, MAF, FLNB, FAM107B, SYNE2, CD55, LIMCH1, FAT1, ANTXR1, RPS4X, RAD51B, L1CAM, TMSB4X, HNRNPA1, COL12A1, SYTL2, EHBP1L1, MYO1E, NAALADL2, DGKI, RNF220,
COL6A1, FKBP9, BNIP3, ARHGEF10, SPTAN1, SDF4, INTS6, LMNA, CKAP4, LAMB1, MRC2, EMP3, RPL23, PSD3, PSAT1, PDLIM5, SFTPA2, ARID1B, RNF213, CEP112, OS9, SVIL, AOPEP, C1R, NCOR2

Decreased expression (100):
- HSPA5 (heat shock protein family A (Hsp70) member 5)
- CXCL8 (C-X-C motif chemokine ligand 8)
- FTL (ferritin light chain)
- NDRG1 (N-myc downstream regulated 1)
- RTN4 (reticulon 4)
- NAMPT (nicotinamide phosphoribosyltransferase)
- KCNMA1 (potassium calcium-activated channel subfamily M alpha 1)
- GAPDH (glyceraldehyde-3-phosphate dehydrogenase)
- HSP90AB1 (heat shock protein 90 alpha family class B member 1)
- GARS1 (glycyl-tRNA synthetase 1)
- PABPC1 (poly(A) binding protein cytoplasmic 1)
- HILPDA (hypoxia inducible lipid droplet associated)
- TRA2A (transformer 2 alpha homolog)
- IGF2BP3 (insulin like growth factor 2 mRNA binding protein 3)
- MDM2 (MDM2 proto-oncogene)
- CADM1 (cell adhesion molecule 1)
- ATP13A3 (ATPase 13A3)
- HELZ (helicase with zinc finger)
- MAP4K4 (mitogen-activated protein kinase kinase kinase kinase 4)
- MAP1B (microtubule associated protein 1B)
- ANKRD17 (ankyrin repeat domain 17)
- RAB7A (RAB7A, member RAS oncogene family)
- PIK3C2A (phosphatidylinositol-4-phosphate 3-kinase catalytic subunit type 2 alpha)
- SBF2 (SET binding factor 2)
- DGKD (diacylglycerol kinase delta)
- FNDC3B (fibronectin type III domain containing 3B)
- HSP90B1 (heat shock protein 90 beta family member 1)
- COPB1 (coat protein complex I subunit beta 1)
- ANKRD11 (ankyrin repeat domain 11)
- RLF (RLF zinc finger)
- CLTC (clathrin heavy chain)
- NALF1 (NALCN channel auxiliary factor 1)
- GOLGA4 (golgin A4)
- GFPT1 (glutamine--fructose-6-phosphate transaminase 1)
- RBPJ (recombination signal binding protein for immunoglobulin kappa J region)
- SRP54 (signal recognition particle 54)
- KMT2E (lysine methyltransferase 2E (inactive))
- USP3 (ubiquitin specific peptidase 3)
- TMSB10 (thymosin beta 10)
- COG5 (component of oligomeric golgi complex 5)
- TNNC1 (troponin C1, slow skeletal and cardiac type)
- EGR1 (early growth response 1)
- HSPA9 (heat shock protein family A (Hsp70) member 9)
- SETD5 (SET domain containing 5)
- AP3B1 (adaptor related protein complex 3 subunit beta 1)
- FAM13A (family with sequence similarity 13 member A)
- FOXJ3 (forkhead box J3)
- GLS2 (glutaminase 2)
- RBM39 (RNA binding motif protein 39)
- UBA6 (ubiquitin like modifier activating enzyme 6)
- NOP58 (NOP58 ribonucleoprotein)
- ZCCHC7 (zinc finger CCHC-type containing 7)
- AFF4 (ALF transcription elongation factor 4)
- KMT2C (lysine methyltransferase 2C)
- LCORL (ligand dependent nuclear receptor corepressor like)
- MAP3K2 (mitogen-activated protein kinase kinase kinase 2)
- GLIS3 (GLIS family zinc finger 3)
- GNAS (GNAS complex locus)
- LMAN1 (lectin, mannose binding 1)
- PRRC2C (proline rich coiled-coil 2C)
- PDIA3 (protein disulfide isomerase family A member 3)
- BIRC6 (baculoviral IAP repeat containing 6)
- AVL9 (AVL9 cell migration associated)
- CNOT2 (CCR4-NOT transcription complex subunit 2)
- P4HA1 (prolyl 4-hydroxylase subunit alpha 1)
- TAX1BP1 (Tax1 binding protein 1)
- PSMD14 (proteasome 26S subunit, non-ATPase 14)
- RAB6A (RAB6A, member RAS oncogene family)
- COPA (coat protein complex I subunit alpha)
- TTC3 (tetratricopeptide repeat domain 3)
- USP47 (ubiquitin specific peptidase 47)
- LPP (LIM domain containing preferred translocation partner in lipoma)
- STC1 (stanniocalcin 1)
- HMGA1 (high mobility group AT-hook 1)
- KPNA4 (karyopherin subunit alpha 4)
- OGA (O-GlcNAcase)
- JMJD1C (jumonji domain containing 1C)
- ACBD3 (acyl-CoA binding domain containing 3)
- RASA2 (RAS p21 protein activator 2)
- LRRC49 (leucine rich repeat containing 49)
- WDR45B (WD repeat domain 45B)
- EGFR (epidermal growth factor receptor)
- SUCO (SUN domain containing ossification factor)
- SLC2A3 (solute carrier family 2 member 3)
- ADAM17 (ADAM metallopeptidase domain 17)
- ANTXR2 (ANTXR cell adhesion molecule 2)
- TFG (trafficking from ER to golgi regulator)
- VMP1 (vacuole membrane protein 1)
- TMEM39A (transmembrane protein 39A)
- PHLDA1 (pleckstrin homology like domain family A member 1)
- SNX13 (sorting nexin 13)
- RICTOR (RPTOR independent companion of MTOR complex 2)
- TM9SF3 (transmembrane 9 superfamily member 3)
- ELL2 (elongation factor for RNA polymerase II 2)
- WAC (WW domain containing adaptor with coiled-coil)
- UBE2D3 (ubiquitin conjugating enzyme E2 D3)
- RAB1A (RAB1A, member RAS oncogene family)
- ZNF292 (zinc finger protein 292)
- CLINT1 (clathrin interactor 1)
- PHF21A (PHD finger protein 21A)

Gene set: Elimusertib hydrochloride_H4
Elimusertib hydrochloride perturbation in H4 cell line (Tahoe Therapeutics)
